Organism: Homo sapiens
Source: Harmonizome dataset Carcinogenome Chemical Perturbation Carcinogenicity Signatures
Set type: small molecule perturbation
Association: gene-small molecule perturbation associations by differential expression of gene following small molecule perturbation
Measurement: gene expression by L1000 assay

Increased expression (23):
EPHB2, E2F2, WIF1, NOTCH1, NR1H2, SH3BP1, PRB2, MXD3, TRIM28, FBXO34, GLI3, LOC102724594, ABCA12, LY6G6F-LY6G6D, FZD8, HNRNPC, PRB3, WDR4, HRC, TPD52L2, LPIN2, CTRB1, NBPF19

Decreased expression (29):
HMG20B, DHRS7, MSMO1, CD58, LAP3, HMGCS1, MRPS2, SLC5A6, MSN, COPS7A, RBM34, PFN1, NR2F6, MFSD12, NQO2, CIB1, SQLE, PPM1A, MYG1, SALL1, ATOX1, PPP1R26, HOXC10, RND3, MAGEA12,
ARL17B, COQ4, CBX6, DYNC2LI1

Gene list: CRCGN015_MCF10A.WT.HP_24H:D13
1,1,1-trichloroethane, technical grade 98.44 um perturbation at 24 h in MCF10A.WT.HP (Carcinogenome)
